Set: trifluoperazine-910
Species: Homo sapiens
Database: Harmonizome dataset CMAP Signatures of Differentially Expressed Genes for Small Molecules
Set type: small molecule perturbation
Association: gene-small molecule associations by differential expression of gene following small molecule perturbation
Measurement: gene expression by microarray

Increased expression (97):
COL1A1, PHLDA1, CRELD1, TRIM2, CD58, UBE2D2, SOX9, ATF3, BST1, NT5M, DUSP4, HMGCS1, CPN2, NDRG1, SRCAP, LPIN1, KIZ, MAFF, RND1, JUN, MVK, CCNG2, ZNF350, ZNF783, NKX3-2,
GEM, ARIH2, CXCL8, CGA, TLE4, PATJ, DDIT4, FNDC3A, ISG20, ST20, SPATA1, KLHL24, ICAM1, THBS3, INSIG1, INHBE, KREMEN2, TMEM259, DDIT3, TNFAIP3, HSD17B7, SMCO4, CTSZ, GSK3A, SPTLC3,
MIR622, FOS, PLA2G3, TREX1, GRB7, ZFTRAF1, MBTD1, AFDN, FOXJ3, IL1R1, TNFRSF10B, SUGP1, FCER1A, CFLAR, TRIM23, APOE, LHX6, HMOX1, BHLHE40, FHL1, ARHGEF2, MBNL2, SLC17A5, ITPR1, SLC2A6,
MAP1B, SLC7A11, RNASE4, H3C2, RIMS2, APBA2, RRBP1, AKAP7, NFKB2, SLC44A1, FADS3, GAMT, MAP3K5, HSPA6, AKR1C1, MXD4, NRP2, PSMD5, HMGCR, EGR1, HDAC5, LZTFL1

Decreased expression (99):
- MAGOHB (mago homolog B, exon junction complex subunit)
- PCBP4 (poly(rC) binding protein 4)
- RCL1 (RNA terminal phosphate cyclase like 1)
- THNSL1 (threonine synthase like 1)
- WDR76 (WD repeat domain 76)
- FURIN (furin, paired basic amino acid cleaving enzyme)
- ZNF668 (zinc finger protein 668)
- BBC3 (BCL2 binding component 3)
- ARHGAP45 (Rho GTPase activating protein 45)
- PTK6 (protein tyrosine kinase 6)
- EEA1 (early endosome antigen 1)
- ASB6 (ankyrin repeat and SOCS box containing 6)
- TEDC2 (tubulin epsilon and delta complex 2)
- SCAP (SREBF chaperone)
- PLEKHM2 (pleckstrin homology and RUN domain containing M2)
- TMEM38B (transmembrane protein 38B)
- MFAP2 (microfibril associated protein 2)
- LOC100287590
- HIRA (histone cell cycle regulator)
- PALS2 (protein associated with LIN7 2, MAGUK p55 family member)
- HTR1E (5-hydroxytryptamine receptor 1E)
- DYNC2I1 (dynein 2 intermediate chain 1)
- SNX10 (sorting nexin 10)
- NLRX1 (NLR family member X1)
- MYNN (myoneurin)
- SUV39H2 (SUV39H2 histone lysine methyltransferase)
- PARD6A (par-6 family cell polarity regulator alpha)
- FOXC1 (forkhead box C1)
- CDK8 (cyclin dependent kinase 8)
- RFNG (RFNG O-fucosylpeptide 3-beta-N-acetylglucosaminyltransferase)
- MMP9 (matrix metallopeptidase 9)
- ZNF85 (zinc finger protein 85)
- C14orf93 (chromosome 14 open reading frame 93)
- IRAK4 (interleukin 1 receptor associated kinase 4)
- NUP42 (nucleoporin 42)
- IFT22 (intraflagellar transport 22)
- TUBA4A (tubulin alpha 4a)
- CCNE2 (cyclin E2)
- CEP97 (centrosomal protein 97)
- NALF2 (NALCN channel auxiliary factor 2)
- CEP72 (centrosomal protein 72)
- PLCB3 (phospholipase C beta 3)
- TRNAU1AP (tRNA selenocysteine 1 associated protein 1)
- LIN7B (lin-7 cell polarity scaffold B)
- HOXC10 (homeobox C10)
- DEAF1 (DEAF1 transcription factor)
- ZNF254 (zinc finger protein 254)
- GPALPP1 (GPALPP motifs containing 1)
- CAMKMT (calmodulin-lysine N-methyltransferase)
- PMCH (pro-melanin concentrating hormone)
- SAMD9 (sterile alpha motif domain containing 9)
- CCDC25 (coiled-coil domain containing 25)
- ESRP2 (epithelial splicing regulatory protein 2)
- KCNK15 (potassium two pore domain channel subfamily K member 15)
- RBL1 (RB transcriptional corepressor like 1)
- ZNF35 (zinc finger protein 35)
- KLHL27 (kelch like family member 27)
- TMEM183A (transmembrane protein 183A)
- MBTPS2 (membrane bound transcription factor peptidase, site 2)
- CEBPA (CCAAT enhancer binding protein alpha)
- ELOVL4 (ELOVL fatty acid elongase 4)
- SLC35F6 (solute carrier family 35 member F6)
- ZC3H3 (zinc finger CCCH-type containing 3)
- TGFBRAP1 (transforming growth factor beta receptor associated protein 1)
- TMPRSS4 (transmembrane serine protease 4)
- PIGH (phosphatidylinositol glycan anchor biosynthesis class H)
- MAP9 (microtubule associated protein 9)
- PLD3 (phospholipase D family member 3)
- LGALS3BP (galectin 3 binding protein)
- MRM3 (mitochondrial rRNA methyltransferase 3)
- CENPO (centromere protein O)
- TM7SF3 (transmembrane 7 superfamily member 3)
- PIM2 (Pim-2 proto-oncogene, serine/threonine kinase)
- LNPEP (leucyl and cystinyl aminopeptidase)
- GSTM2 (glutathione S-transferase mu 2)
- UBE2W (ubiquitin conjugating enzyme E2 W)
- ZNF212 (zinc finger protein 212)
- MT1HL1 (metallothionein 1H like 1)
- MEIS1 (Meis homeobox 1)
- ZW10 (zw10 kinetochore protein)
- SCN1B (sodium voltage-gated channel beta subunit 1)
- BCL11B (BCL11 transcription factor B)
- CCNO (cyclin O)
- PTPN9 (protein tyrosine phosphatase non-receptor type 9)
- LYPD3 (LY6/PLAUR domain containing 3)
- USB1 (U6 snRNA biogenesis phosphodiesterase 1)
- P2RY6 (pyrimidinergic receptor P2Y6)
- APIP (APAF1 interacting protein)
- DBR1 (debranching RNA lariats 1)
- RAPGEFL1 (Rap guanine nucleotide exchange factor like 1)
- LRP3 (LDL receptor related protein 3)
- TMEM168 (transmembrane protein 168)
- ABHD14A (abhydrolase domain containing 14A)
- ZFP30 (ZFP30 zinc finger protein)
- NAG18
- B4GALNT1 (beta-1,4-N-acetyl-galactosaminyltransferase 1)
- RTL10 (retrotransposon Gag like 10)
- TAP1 (transporter 1, ATP binding cassette subfamily B member)
- DGCR11 (DiGeorge syndrome critical region gene 11)
